# CRCGN009_HEPG2_24H:G17

Organism: Homo sapiens
Source: Harmonizome dataset Carcinogenome Chemical Perturbation Carcinogenicity Signatures
Set type: small molecule perturbation
Association: gene-small molecule perturbation associations by differential expression of gene following small molecule perturbation
Measurement: gene expression by L1000 assay

withaferin-a 1.25 um perturbation at 24 h in HEPG2 (Carcinogenome)

Increased expression (102):
- ABHD4 (abhydrolase domain containing 4, N-acyl phospholipase B)
- TXNRD1 (thioredoxin reductase 1)
- HMOX1 (heme oxygenase 1)
- H2BC12 (H2B clustered histone 12)
- CNPY3 (canopy FGF signaling regulator 3)
- RRS1 (regulator of ribosome synthesis 1)
- TMEM109 (transmembrane protein 109)
- FOSL1 (FOS like 1, AP-1 transcription factor subunit)
- DIPK1A (divergent protein kinase domain 1A)
- UGDH (UDP-glucose 6-dehydrogenase)
- SQSTM1 (sequestosome 1)
- BZW2 (basic leucine zipper and W2 domains 2)
- MSRA (methionine sulfoxide reductase A)
- MCOLN1 (mucolipin TRP cation channel 1)
- RPS6KA1 (ribosomal protein S6 kinase A1)
- DNTTIP2 (deoxynucleotidyltransferase terminal interacting protein 2)
- HLA-DMA (major histocompatibility complex, class II, DM alpha)
- ABCC5 (ATP binding cassette subfamily C member 5)
- ZW10 (zw10 kinetochore protein)
- ABCB6 (ATP binding cassette subfamily B member 6 (LAN blood group))
- STIMATE (STIM activating enhancer)
- TUBB6 (tubulin beta 6 class V)
- STK10 (serine/threonine kinase 10)
- TBPL1 (TATA-box binding protein like 1)
- ALAS1 (5'-aminolevulinate synthase 1)
- MVP (major vault protein)
- PRR15L (proline rich 15 like)
- KEAP1 (kelch like ECH associated protein 1)
- GTF2E2 (general transcription factor IIE subunit 2)
- CPSF4 (cleavage and polyadenylation specific factor 4)
- PLSCR3 (phospholipid scramblase 3)
- INPP4B (inositol polyphosphate-4-phosphatase type II B)
- DNAJB2 (DnaJ heat shock protein family (Hsp40) member B2)
- DHX29 (DExH-box helicase 29)
- TERF2IP (TERF2 interacting protein)
- CBR1 (carbonyl reductase 1)
- P4HTM (prolyl 4-hydroxylase, transmembrane)
- WDR7 (WD repeat domain 7)
- LCN2 (lipocalin 2)
- CTNNAL1 (catenin alpha like 1)
- GSTZ1 (glutathione S-transferase zeta 1)
- POPDC3 (popeye domain cAMP effector 3)
- HOXA10 (homeobox A10)
- BIRC2 (baculoviral IAP repeat containing 2)
- SMIM40 (small integral membrane protein 40)
- GPC1 (glypican 1)
- MAPKAPK5 (MAPK activated protein kinase 5)
- TMEM50A (transmembrane protein 50A)
- CTSL (cathepsin L)
- RRAGA (Ras related GTP binding A)
- PHKA1 (phosphorylase kinase regulatory subunit alpha 1)
- BLCAP (BLCAP apoptosis inducing factor)
- KLHL21 (kelch like family member 21)
- SSH1 (slingshot protein phosphatase 1)
- PPARG (peroxisome proliferator activated receptor gamma)
- TAC4 (tachykinin precursor 4)
- TXNL4B (thioredoxin like 4B)
- ADGRG1 (adhesion G protein-coupled receptor G1)
- H2BC21 (H2B clustered histone 21)
- TIAM1 (TIAM Rac1 associated GEF 1)
- ADI1 (acireductone dioxygenase 1)
- OSGIN1 (oxidative stress induced growth inhibitor 1)
- DCAF6 (DDB1 and CUL4 associated factor 6)
- ATP6V1D (ATPase H+ transporting V1 subunit D)
- RAB21 (RAB21, member RAS oncogene family)
- CHN1 (chimerin 1)
- GCLM (glutamate-cysteine ligase modifier subunit)
- NR1H2 (nuclear receptor subfamily 1 group H member 2)
- RAI14 (retinoic acid induced 14)
- DOK2 (docking protein 2)
- RIC8B (RIC8 guanine nucleotide exchange factor B)
- REEP5 (receptor accessory protein 5)
- PXMP2 (peroxisomal membrane protein 2)
- CNPY3-GNMT (CNPY3-GNMT readthrough)
- PPP1R13B (protein phosphatase 1 regulatory subunit 13B)
- HLA-DOB (major histocompatibility complex, class II, DO beta)
- KLHDC3 (kelch domain containing 3)
- TIMP2 (TIMP metallopeptidase inhibitor 2)
- SMN2 (survival of motor neuron 2, centromeric)
- PSMD2 (proteasome 26S subunit ubiquitin receptor, non-ATPase 2)
- NOCT (nocturnin)
- LDLRAP1 (low density lipoprotein receptor adaptor protein 1)
- GARRE1 (granule associated Rac and RHOG effector 1)
- SP140 (SP140 nuclear body protein)
- CDPF1 (cysteine rich DPF motif domain containing 1)
- ERP29 (endoplasmic reticulum protein 29)
- CCP110 (centriolar coiled-coil protein 110)
- ATP11B (ATPase phospholipid transporting 11B (putative))
- UBR2 (ubiquitin protein ligase E3 component n-recognin 2)
- GMNN (geminin DNA replication inhibitor)
- GADD45A (growth arrest and DNA damage inducible alpha)
- ABL1 (ABL proto-oncogene 1, non-receptor tyrosine kinase)
- H2BC9 (H2B clustered histone 9)
- SOCS2 (suppressor of cytokine signaling 2)
- FRMPD1 (FERM and PDZ domain containing 1)
- BMP8B (bone morphogenetic protein 8b)
- UBE2L6 (ubiquitin conjugating enzyme E2 L6)
- PIR (pirin)
- SMARCD2 (SWI/SNF related BAF chromatin remodeling complex subunit D2)
- TREM2 (triggering receptor expressed on myeloid cells 2)
- JMJD6 (jumonji domain containing 6, arginine demethylase and lysine hydroxylase)
- SNAP25 (synaptosome associated protein 25)

Decreased expression (98):
- PCNA (proliferating cell nuclear antigen)
- PCCB (propionyl-CoA carboxylase subunit beta)
- RPS4Y1 (ribosomal protein S4 Y-linked 1)
- COG2 (component of oligomeric golgi complex 2)
- CCNB2 (cyclin B2)
- TLR4 (toll like receptor 4)
- INTS3 (integrator complex subunit 3)
- PECR (peroxisomal trans-2-enoyl-CoA reductase)
- MAP4K4 (mitogen-activated protein kinase kinase kinase kinase 4)
- SLC7A5 (solute carrier family 7 member 5)
- DCK (deoxycytidine kinase)
- AKAP8 (A-kinase anchoring protein 8)
- GOLT1B (golgi transport 1B)
- C2CD5 (C2 calcium dependent domain containing 5)
- LDHD (lactate dehydrogenase D)
- B4GAT1 (beta-1,4-glucuronyltransferase 1)
- HACD3 (3-hydroxyacyl-CoA dehydratase 3)
- CHMP4B (charged multivesicular body protein 4B)
- CD320 (CD320 molecule)
- HMGA2 (high mobility group AT-hook 2)
- SCAND1 (SCAN domain containing 1)
- TCEAL4 (transcription elongation factor A like 4)
- SLC2A6 (solute carrier family 2 member 6)
- PKIG (cAMP-dependent protein kinase inhibitor gamma)
- FIS1 (fission, mitochondrial 1)
- FDFT1 (farnesyl-diphosphate farnesyltransferase 1)
- ERBB2 (erb-b2 receptor tyrosine kinase 2)
- PAFAH1B3 (platelet activating factor acetylhydrolase 1b catalytic subunit 3)
- CCDC86 (coiled-coil domain containing 86)
- FGFR4 (fibroblast growth factor receptor 4)
- SPAG4 (sperm associated antigen 4)
- PGM1 (phosphoglucomutase 1)
- HMGCR (3-hydroxy-3-methylglutaryl-CoA reductase)
- HMGCS1 (3-hydroxy-3-methylglutaryl-CoA synthase 1)
- TIMM9 (translocase of inner mitochondrial membrane 9)
- IARS2 (isoleucyl-tRNA synthetase 2, mitochondrial)
- TLCD3A (TLC domain containing 3A)
- FBXL12 (F-box and leucine rich repeat protein 12)
- DERA (deoxyribose-phosphate aldolase)
- NFKBIA (NFKB inhibitor alpha)
- HERPUD1 (homocysteine inducible ER protein with ubiquitin like domain 1)
- ETFB (electron transfer flavoprotein subunit beta)
- AGL (amylo-alpha-1,6-glucosidase and 4-alpha-glucanotransferase)
- HYOU1 (hypoxia up-regulated 1)
- SLC5A6 (solute carrier family 5 member 6)
- NDUFA13 (NADH:ubiquinone oxidoreductase subunit A13)
- TOP2A (DNA topoisomerase II alpha)
- PLEKHJ1 (pleckstrin homology domain containing J1)
- BLMH (bleomycin hydrolase)
- TIMM10B (translocase of inner mitochondrial membrane 10B)
- MYLK (myosin light chain kinase)
- DUSP6 (dual specificity phosphatase 6)
- AKR7A2 (aldo-keto reductase family 7 member A2)
- STK25 (serine/threonine kinase 25)
- ACAA1 (acetyl-CoA acyltransferase 1)
- TMED10 (transmembrane p24 trafficking protein 10)
- PRPF4 (pre-mRNA splicing tri-snRNP complex factor PRPF4)
- NSDHL (NAD(P) dependent 3-beta-hydroxysteroid dehydrogenase NSDHL)
- DYNC2I1 (dynein 2 intermediate chain 1)
- CDK4 (cyclin dependent kinase 4)
- PSRC1 (proline and serine rich coiled-coil 1)
- MAPK13 (mitogen-activated protein kinase 13)
- KANK1 (KN motif and ankyrin repeat domains 1)
- GNAS (GNAS complex locus)
- SPTAN1 (spectrin alpha, non-erythrocytic 1)
- ENOPH1 (enolase-phosphatase 1)
- NISCH (nischarin)
- CNDP2 (carnosine dipeptidase 2)
- ARHGDIB (Rho GDP dissociation inhibitor beta)
- MRPS16 (mitochondrial ribosomal protein S16)
- MRTO4 (MRT4 homolog, ribosome maturation factor)
- NNT (nicotinamide nucleotide transhydrogenase)
- SLC37A4 (solute carrier family 37 member 4)
- RFNG (RFNG O-fucosylpeptide 3-beta-N-acetylglucosaminyltransferase)
- LYZ (lysozyme)
- MST1R (macrophage stimulating 1 receptor)
- TSPAN4 (tetraspanin 4)
- DIXDC1 (DIX domain containing 1)
- ERBB3 (erb-b2 receptor tyrosine kinase 3)
- DMAC2L (distal membrane arm assembly component 2 like)
- MANSC1 (MANSC domain containing 1)
- CRTAP (cartilage associated protein)
- POLR2I (RNA polymerase II subunit I)
- INSIG2 (insulin induced gene 2)
- RAB11A (RAB11A, member RAS oncogene family)
- PDZK1 (PDZ domain containing 1)
- MINDY1 (MINDY lysine 48 deubiquitinase 1)
- ZDHHC6 (zDHHC palmitoyltransferase 6)
- NXT1 (nuclear transport factor 2 like export factor 1)
- BNIP3L (BCL2 interacting protein 3 like)
- PYCR1 (pyrroline-5-carboxylate reductase 1)
- STXBP2 (syntaxin binding protein 2)
- PSME1 (proteasome activator subunit 1)
- CD151 (CD151 molecule (Raph blood group))
- GFPT1 (glutamine--fructose-6-phosphate transaminase 1)
- DDX3Y (DEAD-box helicase 3 Y-linked)
- GET1 (guided entry of tail-anchored proteins factor 1)
- NDUFS5 (NADH:ubiquinone oxidoreductase subunit S5)
